Organism: Homo sapiens
Source: Enrichr library L1000 Kinase and GPCR Perturbations
Set type: genes differentially expressed after knockdown, knockout, mutation or overexpression of the named gene
Resource: https://clue.io/

Up-regulated or higher (300):
AAGAB, AANAT, ACADSB, ADAM3A, ADAMTS20, ADGRF1, ADRA1A, AFTPH, AGBL3, AMELX, ANK2, ANKRD34C, ANKRD36BP2, ANKRD55, ANKS1B, ANP32CP, AP1AR, AP4E1, APC, ARHGEF4, ARIH1, ASB4, ASCL2, ASIC3, ATF2,
ATP2C2, BLTP1, BPESC1, BTC, CARD14, CATR1, CCDC121, CCDC82, CDH9, CEP164, CEP63, CERNA1, CHRNB4, CLDN14, CLK3, CMKLR2, CNOT4, COL4A3, COX4I1, CPEB3, CRYBA2, CRYBG2, CSNK1G1, CT62, CTAGE11P,
CTIF, CYLC2, CYP19A1, DBT, DIAPH3, DOCK5, DSTYK, DYNC2LI1, EEA1, EEF1B2, ELF2, EPB41, EPB41L4A-DT, EXTL1, F2RL3, FAM13C, FAM224A, FBXO4, FBXW10B, FBXW4P1, FCGR1A, FEM1B, FETUB, FKBPL, FLJ13224,
FOXC2, FRS2, FTL, GABRG3, GABRR1, GALK2, GALR1, GAS8-AS1, GFM1, GJA9, GLRA3, GMCL1, GNRHR, GP6, GPR85, GRK4, GSC2, GTPBP10, H2BC17, H2BC3, H3-4, H3C1, H4C1, H4C13, H4C2,
H4C4, H4C6, HAS1, HES2, HNF4G, HNRNPA3P1, HOXA2, HRH4, HS3ST3B1, HSD17B3, HSDL2, ID2B, IFNA8, IFT54, IKZF3, IL26, IMPG1, INPP5K, INSL5, INSL6, IQCH, IQSEC3, IRGC, ITGB1, KATNB1,
KIAA0586, KIF1A, KIR3DX1, KLF8, KNL1, KRTAP4-7, LAMB4, LATS1, LCOR, LDHAL6B, LGSN, LHCGR, LINC01963, LLPH, LMTK2, LOC100127886, LOC100130354, LOC100505960, LOC257152, LOC400084, LOC646934, LRP2BP, MAGEB3, MAGEB4, MAGIX,
MAN1A2, MAP2K5, MAP3K13, MCF2, MCPH1, MGC13053, MINDY2, MORC1, MPI, MSTN, MTAP, MTHFD2L, MTMR7, MTRF1L, MYO15A, MYT1L, NBR2, NDUFAF7, NIPAL3, NOX3, NPVF, NPY4R, NR1I3, NR2C2, NR5A1,
NRDE2, NUDT13, OLAH, OMP, OPRM1, OR11A1, OR1F2P, OR2F2, OR7A17, OR7E87P, OVOL1, P2RX7, P2RY1, PCDHA6, PCDHB8, PCDHGA11, PF4V1, PHF7, PIAS1, PIK3R4, PIN1P1, PIWIL2, PLA2R1, POLR2A, POU3F3,
PPARA, PPBPP2, PPEF2, PPIA, PPM1B, PPP4R2, PRDM16, PRO2964, PRX, PTH, PTPRJ, PTTG2, RAB9BP1, RAD21L1, RAD52, RARS2, RASAL2, RASSF9, RBBP5, RERE, RERGL, RFPL1, RFPL3S, RMND5A, RNF17,
RNF32, RPGRIP1L, RPL24, RPL35A, RPS16, RPS6, RRAGC, RUFY3, S100G, SAFB, SBNO1, SCAI, SCN11A, SENP3, SERPINB13, SIGLEC8, SIRT4, SLC25A31, SLC4A10, SLC7A4, SLITRK2, SMIM2, SOX30, SP4, SPATA7,
SPTLC3, STRN, SYCE1L, SYNGR4, SYNJ1, TBC1D22B, TEX12, TIAM1, TIGD6, TLK1, TMEM209, TMEM80, TOX4, TP73, TRMT44, TRPC5, TRPM1, TSBP1, TSPAN2, TUBB1, TXLNG, UGP2, USH2A, VHL, VPS53,
WNT2B, ZBTB33, ZBTB48, ZBTB7A, ZCCHC4, ZFP2, ZFX, ZKSCAN1, ZKSCAN8, ZNF157, ZNF214, ZNF254, ZNF273, ZNF3, ZNF335, ZNF343, ZNF355P, ZNF407, ZNF41, ZNF440, ZNF674, ZNF695, ZNF80, ZNF81, ZPR1P1

Down-regulated or lower (300):
AAR2, ACSBG2, ACTG1, ACTN3, ADAM20, ADAM30, ADAM5, ADAMTS8, ADRB3, AIRE, ALOX12B, ALOX15, AMOT, APBA1, APOL5, ARHGEF15, ASIC2, ASIP, AVP, B3GALT1, B3GNT4, B4GALT7, BEGAIN, BPY2, BRD7P3,
BRME1, BTG4, C10orf95, C13ORF41, C3orf36, C6orf15, CACNA1I, CASP10, CBL, CCDC33, CCDC57, CCDC9, CCKAR, CCZ1, CD28, CD5, CD84, CDON, CENPO, CFAP410, CFAP70, CHAT, CHRM5, CHRNA6, CHRNB3,
CHRNE, CIITA, CNGB1, COL11A2, COX10, CRHR2, CROCCP3, CRYBA4, CRYGB, CTAGE1, CYRIB, DAB1, DCC, DCLK2, DENND6B, DKFZP434A062, DNAJA4, DNAJB12, DOK2, DPF1, DRC11, DRD5, DTX3, EDA, EIF4E2,
EMX1, EPM2A, ERN2, FAM153A, FAM182B, FGF16, FHOD1, FMO6P, FSHR, FSTL4, G3BP1, GABRR2, GARNL3, GDAP2, GGTLC2, GJB4, GJC2, GLP1R, GML, GNAT1, GPR12, GPR137, GPR3, GPR45, GPRIN2,
GREB1L, GRID2, GRIP2, GTPBP1, GTPBP3, H2BC13, HAP1, HBB, HCRT, HECW1, HFE, HHLA1, HIVEP3, HLA-DOA, HMGB1, HOXB8, HOXD9, HPS6, HTR1D, HTR3B, HTR4, IBTK, ICOSLG, IFNA21, IFNA4,
IFNA7, IFNW1, IGHG1, IHH, IL16, IL18BP, IL1RAPL2, IL9R, JAK3, KCNA2, KCNAB3, KCNH1, KCNJ5, KCNQ3, KIAA0509, KIR2DS3, KLF15, KPLCE, KRT9, KRTAP1-3, KRTAP2-4, KRTAP5-9, KSR1, LINC00474, LINC02249,
LMTK1, LOC100129648, LOC100130331, LOC100131532, LOC100131825, LOC100287483, LOC730227, LOC80054, LOXL3, LRRC41, LRRC75B, LYZL6, MAGEC2, MAPK11, MASP1, MATN1, MC5R, MEPE, MIER2, MMP26, MMP27, MTHFR, MUC3A, MYL10, MYOG,
NECTIN1, NEU3, NEUROD4, NEUROD6, NF1, NFRKB, NLGN3, NOS1, NPAP1, NPAT, NPHP1, NRL, NUDT7, NXPH4, OBP2A, OGFR, OR12D2, OR1F1, OR2F1, OR2H2, OR5I1, OR7C1, OR7C2, OTUB2, P2RY4,
PAOX, PAPOLB, PAPPA2, PAX3, PBOV1, PCDH1, PCDHGA3, PCDHGC3, PDE1B, PDGFB, PIK3CD, PKD1L1-AS1, PKNOX2, PLEKHG3, POU3F1, POU6F1, POU6F2, PRY, PVT1, RBMS3, RCE1, RDH8, RGS19, RGS6, RGSL1,
RNASEH2B, RNF185, RNF2, RORC, RPL18, RPS25, RPS3A, RPS4Y1, RTEL1, SCUBE3, SGK2, SIGLEC5, SIGLEC7, SIRPB1, SIX6, SLC19A4P, SLC1A7, SLC22A17, SLC25A6, SLC28A2, SLC30A3, SLC30A5, SLC5A2, SLC5A4, SLC8A1,
SPAM1, SPIN2A, SPINT3, SRCAP, SSTR1, STARD8, SYDE1, TAAR2, TAAR5, TACR1, TACR2, TACR3, TAS2R1, TAS2R4, TAS2R8, TBC1D29P, TBX4, TBX5, TFAP4, TGFB3, THRB, TLE6, TLL2, TMEM156, TNK1,
TNS4, TPT1P8, TRAF3, TRMT9B, TRPV5, TTTY15, TTTY2, ULBP1, UNC119, UTY, WNT10B, WNT8B, XIST, YIF1B, YIPF4, YY2, ZBTB25, ZFP64, ZIC4, ZNF221, ZNF235, ZNF287, ZNF446, ZNF550, ZNF646

Gene set: CDK1 knockdown 96h MCF7
